Gene set: BRD-A16820783_-666_A549_6.0_h_10.0_um
Species: Homo sapiens
Database: Harmonizome dataset LINCS L1000 CMAP Signatures of Differentially Expressed Genes for Small Molecules
Set type: small molecule perturbation
Association: gene-small molecule associations by differential expression of gene following small molecule perturbation
Measurement: gene expression by L1000 assay

Increased expression (71):
- MALL (mal, T cell differentiation protein like)
- PNMA2 (PNMA family member 2)
- ADGRG1 (adhesion G protein-coupled receptor G1)
- RCAN1 (regulator of calcineurin 1)
- TPD52 (tumor protein D52)
- GNG12 (G protein subunit gamma 12)
- CFH (complement factor H)
- PLAAT3 (phospholipase A and acyltransferase 3)
- GABRP (gamma-aminobutyric acid type A receptor subunit pi)
- CFLAR (CASP8 and FADD like apoptosis regulator)
- DDIT4 (DNA damage inducible transcript 4)
- PDZK1IP1 (PDZK1 interacting protein 1)
- MRPS2 (mitochondrial ribosomal protein S2)
- ACTN4 (actinin alpha 4)
- EFHD1 (EF-hand domain family member D1)
- MBNL1 (muscleblind like splicing regulator 1)
- ITM2A (integral membrane protein 2A)
- GRB10 (growth factor receptor bound protein 10)
- PLAU (plasminogen activator, urokinase)
- MAP1B (microtubule associated protein 1B)
- AREG (amphiregulin)
- TIMP1 (TIMP metallopeptidase inhibitor 1)
- PTGS2 (prostaglandin-endoperoxide synthase 2)
- SCPEP1 (serine carboxypeptidase 1)
- DCLK1 (doublecortin like kinase 1)
- SPINT2 (serine peptidase inhibitor, Kunitz type 2)
- CD47 (CD47 molecule)
- DUSP4 (dual specificity phosphatase 4)
- GLIPR1 (GLI pathogenesis related 1)
- PLAGL1 (PLAG1 like zinc finger 1)
- SLC1A1 (solute carrier family 1 member 1)
- ALCAM (activated leukocyte cell adhesion molecule)
- MGLL (monoglyceride lipase)
- CTBP2 (C-terminal binding protein 2)
- ARHGAP29 (Rho GTPase activating protein 29)
- IGSF3 (immunoglobulin superfamily member 3)
- FZD7 (frizzled class receptor 7)
- DUSP5 (dual specificity phosphatase 5)
- PRSS3 (serine protease 3)
- CAPN1 (calpain 1)
- PHLDA1 (pleckstrin homology like domain family A member 1)
- IGF2BP3 (insulin like growth factor 2 mRNA binding protein 3)
- ZBTB18 (zinc finger and BTB domain containing 18)
- G0S2 (G0/G1 switch 2)
- SERPINB9 (serpin family B member 9)
- SRPX (sushi repeat containing protein X-linked)
- BNIP3L (BCL2 interacting protein 3 like)
- SERPINE2 (serpin family E member 2)
- MAFF (MAF bZIP transcription factor F)
- STC1 (stanniocalcin 1)
- FABP7 (fatty acid binding protein 7)
- DNAJC12 (DnaJ heat shock protein family (Hsp40) member C12)
- ANPEP (alanyl aminopeptidase, membrane)
- LMO3 (LIM domain only 3)
- LGALS1 (galectin 1)
- APOBEC3B (apolipoprotein B mRNA editing enzyme catalytic subunit 3B)
- TNFAIP6 (TNF alpha induced protein 6)
- CTSW (cathepsin W)
- KRT7 (keratin 7)
- FNDC3B (fibronectin type III domain containing 3B)
- APOD (apolipoprotein D)
- CCL2 (C-C motif chemokine ligand 2)
- 1060P11.3
- SRI (sorcin)
- CCL5 (C-C motif chemokine ligand 5)
- JUN (Jun proto-oncogene, AP-1 transcription factor subunit)
- PYGB (glycogen phosphorylase B)
- TFPI (tissue factor pathway inhibitor)
- NFIB (nuclear factor I B)
- MYBL1 (MYB proto-oncogene like 1)
- SCGB2A2 (secretoglobin family 2A member 2)

Decreased expression (22):
ATF5 BAMBI C1QA CADM1 COG7 CXCL12 ESR1 GLUL HLA-DQA1 HLA-DQB1 HMOX1 HSPA2 ID1 ID3 ISOC1 KEAP1 MEIS2 SFRP4 SIK1 TTN TUBB6 ZNF586
